HIC2
Homo sapiens, CM4AI KOLF21J CRISPRi Gene Perturbation Atlas, Harmonizome

Up-regulated genes (261):
ABLIM3, ADAM2, ADGRF1, ALDH1A2, APBB3, APOBEC1, ARHGAP40, ARHGEF28, ASDURF, ASS1, ATG13, ATG5, ATP6V0D2, BCAS4, BMAL1, BMAL2, BMP2, BSND, C11orf87, C11orf97, C3, CACNA2D1, CAMK2N1, CCER2, CCN6,
CD160, CD209, CD6, CD9, CDKN2B, CEACAM18, CEND1, CEP295, CFAP20DC, CFI, CHMP6, CHRM4, CHST5, CIART, CLCNKA, CLCNKB, CLDN9, CLEC19A, CLEC1B, CMTM1, COL11A2, COL16A1, CORO1B, CPNE6, CRB1,
CSF1R, CTAG2, CXorf58, CYP26B1, DCAF8, DDC, DDI2, DGAT2L6, DHX34, DLK1, DNASE1L2, DOK7, DPYSL3, EDN1, ELFN1, ELFN2, EPHA3, EPN3, ESR1, FAIM2, FAM9B, FAXC, FBN3, FBXL22, FBXO6,
FGR, FOXH1, FOXO4, GAL3ST4, GALNT5, GATB, GBX2, GCSAM, GDPD4, GFI1B, GFRA2, GFRA3, GJA10, GLT6D1, GOLGA6D, GOLGA7, GOLGA7B, GPA33, GPR75, GPRC5A, GUCY2D, HAVCR1, HLA-DMB, HPR, HSD11B1,
HTR4, HUS1B, IGFL4, IL1R1, IL22RA1, IL9R, IRF5, IRX1, ISM2, JMJD8, JPH2, JRKL, KCND1, KCNK9, KCNV1, KIRREL2, KNG1, KRTCAP3, LAMP3, LCNL1, LDLRAP1, LGALS9, LGSN, LIMD2, LMNTD1,
LPA, LRRC37A, LRRC43, LSM14A, LTB, LVRN, MAGEA9, MAMSTR, MAP3K19, MARVELD1, MB, MDFIC2, MEN1, MEP1A, MEPE, MET, MIP, MMP12, MMP20, MOS, MPP2, MS4A15, MTTP, MYH9, MYOT,
NACC2, NAT16, NPIPA3, NPY2R, NTMT2, NXPE1, OCM, OR10AG1, OR51E1, OSGIN1, OTOGL, PADI4, PAF1, PANX2, PCDHA1, PCDHA7, PCDHB10, PCDHGA12, PCDHGB3, PEAK3, PENK, PHOX2A, PLA2G12B, PLAAT2, PLEKHS1,
PLG, POPDC2, POU2F3, PPFIA4, PPM1N, PPP1R14C, PPP1R27, PPP1R3A, PRDM8, PRKAR1B, PRM1, PROP1, PRSS54, PTGFR, PTPN20, RASGRF2, RASSF6, RD3, RDH8, RELN, REP15, RGS9, RHBDD3, RHOJ, RTL5,
SAPCD1, SCML4, SDSL, SERINC4, SGK3, SGMS2, SHISAL2B, SIRPB2, SLAMF1, SLC22A25, SLC30A7, SLC34A1, SMPD1, SPAG6, SPATA22, SPDEF, SPEGNB, SPEM1, SPI1, SPOCK2, SPRR1B, SPRR2A, SRGN, SSTR1, STAT3,
TACSTD2, TAS2R46, TBX15, TCP11, TDRD6, THBS2, TMEM132E, TMEM184A, TMEM236, TMEM265, TMEM86B, TNFAIP6, TNFRSF14, TNFSF13, TPBGL, TRAF3, TRPA1, TSPAN32, UPF3A, UROC1, VPS13B, VWA3A, WDFY4, WEE2, YRDC,
ZCCHC10, ZDHHC14, ZNF143, ZNF268, ZNF316, ZNF350, ZNF467, ZNF664-RFLNA, ZNF714, ZNF83, ZSCAN5B
